Set: CPC015 HEPG2 6H-cgk 733-10.0
Species: Homo sapiens
Database: Enrichr library LINCS L1000 Chem Pert
Set type: genes differentially expressed after treatment with a drug or compound
Resource: https://clue.io/

Up-regulated or higher (107):
FHL2 NR0B2 MARS1 CLDN7 FBXL12 JPT2 AOX1 CIB2 PTPN21 RAC2 CHRNG PCDH7 CAPN10 FKBP1A HCFC2 BAHCC1 LAP3 HEMK1 ATP2B1 HTR5A MSRA ADH5 ASPN CHD8 DPYSL3
NUP62 CALM1 ADAMTS7 CACNG5 GRIK1 ATXN10 NABP1 MNAT1 ERG DMWD GABRB3 SH3BP5 APEH FDFT1 SYK ARHGAP33 EN1 CRHR1 TGFB2 TRAPPC3 SIRT3 CCHCR1 ZXDB WDR26 SMNDC1
FBL CARMIL1 FAM182B ADCY2 CA14 RBM15B KIF5C CCL25 COL8A2 ART1 EPOR PRCP SYNGR3 ERLIN1 SOX11 LSM14A SMC1A NPM1 HSD17B11 KAT6A SPAG7 CEP72 CREB1 UGCG ANP32A
AK2 CACNB2 ATP6V1C1 CAT BCR HEBP1 CACNG4 BCLAF1 CYLD CD33 PAX8 ASRGL1 MPC2 SLC14A2 UTP14A VWA7 C5 FAIM ARHGAP35 ENTREP3 HGD MAIP1 ESR1 SLC5A6 GNA11
ATP11A PAN2 TBC1D1 HLTF C11orf71 HLF PTK2B

Down-regulated or lower (66):
MAP2K2, TEX41, ACKR2, CEP170, ZNF862, GRIP2, MEIS3P1, ZNF821, ILF2, PRG4, KAZN, NRSN2, TGFBR2, ARMC8, NUBP2, ZNF83, NRTN, CDK10, CTSD, STAT3, NPBWR2, C6orf62, VCP, COG7, RAB27A,
IL16, GATA2, CEP164, NFKBIB, FYN, IFT74, DICER1, CHST3, BTF3, PRDM14, ATP6V0E1, GTF2E1, EGFR, HOXD10, EED, DUSP7, DHX15, ADRA1A, DNAH3, IDH3A, LPCAT4, CRYBB1, AGGF1, NCR3, L1CAM,
GNAT1, MTMR7, ANO10, NBR1, PNOC, SESN1, ADAMTS8, SCP2, GOSR2, MAP4K5, DOCK6, KCNJ12, ITGA2B, PTPRA, GPLD1, P2RY2
